SMG5
Homo sapiens, CM4AI KOLF21J CRISPRi Gene Perturbation Atlas, Harmonizome

Up-regulated genes (284):
ABCA2, ABHD17B, ACE2, ADGRE3, ADGRL4, AHSP, ANAPC2, ANGPTL7, ANKRD7, APOBEC1, ARAP2, ARHGAP33, ARMC5, ARSF, ATAD3C, ATP2B2, ATP5MGL, C1QTNF12, C4orf50, C6orf118, C9orf50, CACNA1F, CAPN9, CBFA2T2, CCDC13,
CCDC175, CCDC183, CD226, CD300LG, CD53, CDH15, CDHR1, CFAP141, CHL1, CIART, CLCNKA, CLDN23, CLDN34, CLEC19A, CNTN6, CNTNAP5, COL15A1, COLGALT1, COX7A1, CPLANE2, CRB2, CRHR1, CRYZ, CST6, CTCFL,
CTSO, CXCL16, CYGB, CYP2A13, DACT3, DCDC2B, DCLK2, DEPP1, DND1, DUSP2, EBF1, EDIL3, EMCN, ENAH, EOLA2, EPHA10, EPHX4, ERAS, ERVW-1, FAM186B, FAM222A, FBXO32, FBXO6, FGF1, FIZ1,
FKBP2, FOXJ1, FRRS1L, GEMIN8, GLB1L2, GLT6D1, GPD1L, GPR78, GREM2, GRK7, GSG1L, GYPE, HCN2, HEY2, HGD, HID1, HJV, HOXD1, HTR2B, IFIT1B, IGFL4, INKA1, INMT, INSM1, INSRR,
IRAK4, JAGN1, JAK3, KAT2B, KCNA3, KCNJ2, KCNK9, KCNT1, KCNT2, KCTD21, KISS1R, KLC4, KLF5, KLHL17, KLHL41, KLK14, LCN15, LGALS9, LOC122526780, LOX, LOXHD1, LPO, LRRC15, LRRC8E, LRRTM1,
LXN, LY6G5C, LYG2, LYNX1, MAP10, MDGA1, MDP1, MED12L, MEI1, MMP12, MROH6, MUC20, MUC4, MYH13, MYO1G, MYO3A, MYT1L, NECAB3, NEIL1, NEURL1, NIM1K, NMB, NOS2, NPIPA5, NPPC,
NR1I2, NRG2, NUCB2, OPRK1, OPTC, OR56A1, OR6A2, OR6B1, OTULIN, PABPC1L2A, PARP4, PCDHA13, PCDHAC1, PCDHGA2, PCDHGA6, PCDHGA8, PDCD6, PDE1A, PEAR1, PGBD4, PI4K2B, PKD1L1, PKP1, PLCL1, PLIN1,
PLN, POLD3, POPDC1, POU2AF3, PRAM1, PRELP, PRH1-TAS2R14, PROC, PSORS1C2, PSTPIP1, RABAC1, RAD9B, RAX, RBM22, RDX, RFTN2, RIN1, ROPN1L, RUNDC3A, S100A5, SDR16C5, SDR42E2, SDS, SEMG1, SERINC4,
SERPIND1, SERTAD1, SFI1, SFRP5, SH2D4B, SH2D7, SH3TC1, SHC4, SHE, SIK2, SIX3, SLA2, SLC11A1, SLC12A5, SLC16A6, SLC22A1, SLC46A1, SLC47A1, SLC5A11, SLC67A2, SLC6A12, SMCO2, SMIM36, SMIM41, SMIM47,
SMPD2, SNAP91, SPAG4, SPESP1, SPX, SSPN, ST6GAL1, STAT5A, STRIT1, SUN2, SYCE3, SYCP3, SYDE1, TAS2R50, TCF24, TCL1A, TEAD1, TECTA, TEX11, TEX48, THBD, TICAM1, TLL1, TMED6, TMEM150B,
TMEM176A, TMEM236, TMEM255A, TMEM82, TNFRSF8, TOMM20L, TOR4A, TPCN1, TRIM54, TRIM72, TRMT61A, TRPC6, TRPV5, TTC8, UCMA, UGT2B7, VPS45, VSTM2B, WLS, XYLT1, ZC3H11D, ZFP3, ZIM2, ZNF296, ZNF324,
ZNF343, ZNF385B, ZNF487, ZNF527, ZNF547, ZNF582, ZNF623, ZNF878, ZNF879
